Organism: Mus musculus
Source: Enrichr library RNAseq Automatic GEO Signatures Mouse
Set type: genes differentially expressed between conditions of a GEO RNA-seq study

Up-regulated or higher (250):
Ltv1, Vps33a, Prmt5, Asb6, Wnt5a, Ccdc137, Cct8, 4930562C15Rik, Lap3, Dhx37, Nup37, H60b, Ddx54, Mier2, Snai2, Kmt5b, Xpot, Wdr12, Kcnmb2, Prep, Nolc1, Gm13230, Ddx31, Safb, Dctd,
Dusp4, Dhx9, Bdnf, H60c, Tbc1d15, Abcf2, Slc20a2, Psmc2, Atp5f1b, Rgs19, Yars2, Mafk, Sdad1, Adamtsl5, Mybbp1a, Prps1, Mettl16, Txnrd1, Cstf1, Hspd1, Otud3, Abcc4, Egfr, Vegfd, Mars2,
Lmnb2, Gar1, Aatf, Slc5a6, Eif2b1, Spring1, Srrt, Rexo1, Slc19a2, Ybx1, Mak16, Nt5dc1, Naa25, Gpnmb, Tdg, Aurka, Nop14, Cs, Rcc2, Rrn3, Aven, Enoph1, Slc6a8, Lrrc59, Ptbp1,
Uba1, Pa2g4, Letm1, Wdr75, Mcm3ap, Man1a, Prkab1, Lrpprc, Gm2381, Atad3a, C920009B18Rik, Sall2, Flvcr1, Dpp7, Meis2, Shmt2, Apoe, Tfrc, Utp4, Plk1, Nup54, Tomm40, Gcat, Imp4, Mrto4,
Lrig3, Plk3, Adcy1, Pdf, Ppan, Kif2c, Macroh2a2, Elac2, Rgl3, Zfp773, Hapln4, Stambpl1, Pabpc4, Siah1b, Zfp980, Pcdhga11, Pnpo, Exosc1, Atic, Usp15, Cdk6, Pitpnm2, Thbd, Cr1l, Utp20,
Cmtm3, Hic1, Sumo3, Suv39h1, L3mbtl3, Rab20, Cavin2, Pus7, Apbb1ip, Pwp1, Armh3, Fam171b, Gnl2, Slc30a1, Mlkl, Nagpa, Orc2, Ppm1f, Tmem69, Dis3, Ttc27, Bora, Ddx10, Bend3, Sf3a2,
Ccnj, Gja1, Ppa1, Pwp2, Rpf2, 2310061I04Rik, Ftsj3, Dkc1, Rcc1l, Prpf31, Sf3a3, Rbm19, Trmt44, Chka, Gtf2h3, Gcsh, Gusb, Adh7, Wdr43, Nucleolin, Lrrc47, Polr1b, Polr3b, Mrps2, Gpn3,
Vps26a, Dnase1, Gart, Gns, Cfap74, Tbl3, Gnpda1, Calcrl, Ddx21, Syne1, Kctd15, Kti12, Washc4, Spry4, Cdk8, Abce1, Ppat, Ube2n-ps1, Gtf3c6, Taf1c, Msantd3, Ddx51, Rrp9, Mcu, Srgap1,
Rrs1, Vash2, Pop1, Zfp521, Noc2l, Hmga2, Cad, Akt1s1, Dph2, Srm, Zfp809, Pmm2, Rrp12, Eif3b, Wdr46, Crcp, Fbl, Dazap1, Rcc1, Carm1, Gle1, Pianp, Fstl1, Gm9913, Pdcd11,
Aen, Tmppe, Lyar, Nat10, Armcx5, Supv3l1, Tigar, Grwd1, Noc4l, Tdg-ps2, Nasp, Utp14a, Rexo4, Spp1, Fam185a, Slc25a22, Wdr18, Pcsk4, Noc3l, Pum3, Poc1b, Eaf1, Afp, Naf1, Kdm8

Down-regulated or lower (250):
Abi3, Acadm, Acox2, Adamts2, Adamts7, Agpat4, AI429214, Akr1c13, Aldh3a1, Aldh3b1, Ampd3, Angptl4, Ankrd34a, Anxa11, Aoc3, Apobr, Aqp3, Arhgef19, Arl4d, Atp2b4, Atp2c2, AU021092, Bcl2l11, Bnip3, Bsg,
Btbd1, Ca9, Cacna1g, Calml4, Calr4, Camk2a, Camk2b, Cant1, Casq2, Cbr2, Ccl9, Ccser1, Cd200, Cd300lb, Cd81, Cdh1, Cdk18, Cfap43, Cldn9, Clu, Clvs1, Clybl, Cmklr1, Cngb1, Col18a1,
Coxfa4l2, Cp, Cpq, Crip2, Crlf1, Crocc2, Cyb561, Cyp26b1, Dbp, Dclk2, Des, Dnajc28, Dpt, Ecm1, Ecscr, Efcab15, Egln1, Lbp, Eid1, Emilin1, Emilin2, Ero1a, Eya4, Fam13a, Fbln2,
Fcna, Fgf21, Fhip1a, Fmod, Fstl3, Fxyd1, Fxyd5, Galk1, Gapdh, Gjb4, Gm13394, Gm7293, Gm7336, Gm973, Gmpr, Gnb4, Gngt2, Golga7b, Gpc1, Gper1, Gpr15lg, Gpr35, Greb1l, Gstm1, Gstm7,
Gsto2, H1f2, H2-M3, H2bc4, Haghl, Hid1, Hikeshi, Hmgcll1, Hr, Hrc, Hspb7, Htra1, Htra3, Igf1, Igfbp4, Il12rb1, Il34, Inpp5a, Isg20, Itga11, Itgb4, Jsrp1, Jund, Kank3, Kash5,
Kcnab3, Kif21b, Klhl40, Kyat3, Lasp1, Lctl, Ldb3, Ldhd, Lgi4, Lgmn, Lmo7, Lsp1, Ly6c1, Ly6e, Lynx1, Macrod1, Mfap4, Mfsd12, Mogat2, Niban1, Nicol1, Nrn1, Ntn1, Nudt18, Obscn,
Odf2, P4ha2, P4hb, Padi3, Pde1b, Pdgfb, Pdzrn3, Pfkp, Ggt1, Pgpep1, Phactr1, Phospho1, Pik3ip1, Pik3r2, Pkp1, Pkp3, Pla1a, Pla2g7, Pld4, Plekhf1, Plekhg5, Plin4, Plod1, Podnl1, Ppa2,
Psca, Ptgds, Pwwp2b, Rara, Rasa3, Rasgrp3, Rdm1, Renbp, Ripor3, Rnf112, Rnf145, Rras, S100a13, S100a14, Sap30, Scx, Sdc4, Selenbp1, Selenbp2, Sema3b, Sla, Shroom3, Siglecg, Sik1, Slc25a29,
Slc29a1, Slc2a5, Slc40a1, Slpi, Slurp1, Sncg, Socs3, Spn, Sspn, Stap2, Syn2, Syt8, Tas1r2, Tdrkh, Tet2, Tgfb3, Tgfbi, Thra, Tle6, Tmem107, Tmprss6, Tmsb4x, Tnfrsf23, Tnfrsf9, Tnfsf13,
Tnnc2, Tnni2, Tnnt2, Tnnt3, Tnr, Tob1, Tph1, Tpi1, Traf1, Trappc6a, Trappc9, Trp53inp2, Ttll6, Tusc3, Txlnb, Unc45b, Upk3bl, Usp13, Vav3, Wdfy4, Xbp1, Xpnpep2, Zfhx4, Zfp36l1, Zkscan7

Gene list: Genome-Wide Wild-Type Kmt2D-Deficient Ht22 GSE126165 1
Study: GSE126165
